Organism: Homo sapiens
Source: Enrichr library LINCS L1000 Chem Pert
Set type: genes differentially expressed after treatment with a drug or compound
Resource: https://clue.io/

Up-regulated or higher (25):
- RB1 (RB transcriptional corepressor 1)
- CCND2 (cyclin D2)
- CENPN (centromere protein N)
- IL16 (interleukin 16)
- WASHC3 (WASH complex subunit 3)
- APOOL (apolipoprotein O like)
- SNHG20 (small nucleolar RNA host gene 20)
- ASB4 (ankyrin repeat and SOCS box containing 4)
- DIPK2B (divergent protein kinase domain 2B)
- EXT1 (exostosin glycosyltransferase 1)
- COX7C (cytochrome c oxidase subunit 7C)
- CMPK1 (cytidine/uridine monophosphate kinase 1)
- CPNE3 (copine 3)
- ITGBL1 (integrin subunit beta like 1)
- NSUN7 (NOP2/Sun RNA methyltransferase family member 7)
- CPSF4 (cleavage and polyadenylation specific factor 4)
- ACAA2 (acetyl-CoA acyltransferase 2)
- MBNL1 (muscleblind like splicing regulator 1)
- NAP1L1 (nucleosome assembly protein 1 like 1)
- ITGA2B (integrin subunit alpha 2b)
- PRY (PTPN13 like Y-linked)
- BRD3OS (BRD3 opposite strand)
- CTSE (cathepsin E)
- PMP22 (peripheral myelin protein 22)
- AKAP13 (A-kinase anchoring protein 13)

Down-regulated or lower (16):
ANK2, ARL2BP, ASMT, AURKA, BAX, CCT8L2, CCZ1, DLEC1, HLA-DQB1, HPCAL4, IGFBP1, KCNK10, RAB4A, TMEM109, TOR1A, TRIM2

Gene set: CPC003 PC3 24H-leoidin dimethyl ether-10.0
